# BAY-87-2243

Organism: Homo sapiens
Source: Enrichr library LINCS L1000 Chem Pert Consensus Sigs
Set type: genes differentially expressed after treatment with a drug or compound
Resource: https://maayanlab.cloud/sigcom-lincs/#/Download

Up-regulated or higher (235):
ABI1, ADGRG6, ADIRF, AKR1C3, ALDH1A2, ALDH6A1, ALDOB, ALDOC, AREG, ARG2, ARHGEF2, ARMCX3, ASL, ASNS, ASS1, ATF3, ATF4, AXL, BEX1, BHLHE40, BLVRB, BNIP3L, CA2, CAMK2N1, CAPG,
CAST, CBS, CCN2, CCNB1IP1, CCNI, CCPG1, CD55, CDK16, CEACAM5, CEACAM6, CEBPB, CEBPG, CHAC1, CLDN3, CLDN4, CLDN7, CLIC4, COG5, CRABP2, CRYL1, CSNK1E, CSTA, CTH, CYP4F3, DDAH2,
DDIT3, DDIT4, DEPP1, DKK3, DMAC2L, DNAJA3, DUOX2, DUSP5, ECM1, EGFR, EIF2S2, EIF4EBP1, EMP1, ENO2, EPS8, ERBIN, EREG, ERLIN2, FABP1, FADS1, FBP1, FLNB, FLOT1, FN1, FOSL1,
FST, FSTL1, FXYD5, G0S2, GABBR1, GALE, GALNT1, GDF15, GFPT1, GLRX, GOT1, GRB10, GREM1, GSAP, GSDME, GSTA4, GSTT1, GTF2IRD1, GTPBP1, GTPBP2, HDDC2, HEPH, HLA-C, HLTF, HMGA1,
HMOX1, HSPA13, ID1, IFRD1, IGFBP1, IGFBP3, IL1A, INHBA, INHBE, ITGA5, ITPR3, JCHAIN, KDELR3, KLF2, KLF9, KRT19, KYAT3, LARP6, LCK, LCN2, LEPR, LOX, LOXL2, LPAR1, LTA4H,
LTBP1, LYPLA1, MACROD1, MET, METRN, MID1IP1, MKNK2, MLPH, MME, MOCOS, MPRIP, MPST, MSMO1, MSRB2, MTHFD2, MTMR11, MYC, MYO1D, MYO6, NEBL, NMRK1, NOP53, NT5E, NUPR1, OLFM4,
PCCB, PCK2, PDE4DIP, PDGFA, PDGFRA, PDLIM4, PDLIM5, PFKP, PHGDH, PHYH, PLAC8, POLD4, PPARG, PPP1R3C, PRSS8, PSAT1, PSD3, PSMB9, PTPRD, PTX3, PXDC1, PYCR1, R3HDM2, RAB6A, RGCC,
RGS4, RPS6KA2, RRAS, RSL24D1, S100A14, S100P, SAT1, SEL1L3, SEMA3B, SEMA5A, SERPINB2, SERPINE1, SERPINE2, SH3YL1, SHMT2, SIRT5, SLC16A4, SLC1A5, SLC2A10, SLC38A1, SLC39A4, SLC3A2, SLC67A1, SLC7A1, SLC7A11,
SLC7A5, SPRY2, SRGN, SRPX, STC2, STK39, TCEA1, TFF1, TFF3, TGFB1I1, TGIF1, THBS2, TIAM1, TM4SF1, TNNT1, TPD52L1, TRIB3, TRIOBP, TRIP6, TSC22D3, TSPO, TST, UPP1, USP25, USP3,
VAT1, VEGFA, VEGFC, VLDLR, WAC, WSB1, XBP1, XPOT, YME1L1, ZFAND1

Down-regulated or lower (244):
TENT5A, HACD2, RESF1, HSPA1A, HSPA8, ENPP2, GNA15, EIF4G1, NME1, LPCAT1, DENND1B, PPIG, A2M, CD14, BRD8, PSMC2, CDC25A, CLU, NEFH, DNAJB6, ROBO1, BAG3, NAT1, NCF4, PAEP,
HMGN3, ANKRD10, COL4A5, RUVBL1, IL27RA, CCDC86, CSF2RB, C1QB, SOS1, RBBP7, PODXL, PCNA, SHCBP1, ZNF227, SRRT, PRPF31, MAGEA6, CENPN, ZNF331, CTR9, ZNF512B, TEX10, KMT5B, RBM8A, HP,
CSF1R, IP6K2, SERPINF1, SNAP25, MAFB, BATF, MAGEA1, ZW10, VAV3, OTULINL, SLC25A44, PGC, ACP2, PIGG, TARP, CTSC, CHD4, FTSJ3, MCOLN1, NOP56, CXCL5, PROM1, CDKN2C, TGFBR2, CLEC2B,
ATMIN, AIM2, CHGB, DHX29, DDX39A, BST2, CXCL13, DNAJC7, CCT3, KIF18A, CD59, ACSL1, C1QA, TKTL1, LCMT2, CASP2, HNRNPM, CLDN10, CADM1, VCP, DPT, ASRGL1, PTGER3, PDZD2, SPP1,
DNTTIP2, CGA, SDC2, SPON1, NXF1, TNFSF10, ATF5, SLC26A2, DHCR24, ZMPSTE24, TMEM50A, RRM2, COMMD9, ARHGEF3, GZMB, TMCO1, SAP18, S100A9, C7, MSRB1, CLP1, SCG2, WT1, CRYBG3, VTCN1,
GLA, POP5, TAF9B, ERCC3, TMT1A, BRCC3, IARS2, MCM10, CEP76, ADAM28, HLA-DRA, LRRN3, DPH2, SNTB2, DYNLL1, MS4A6A, CETN2, RFWD3, PLK1, TIGAR, KCTD12, SCGB1D2, KPNA2, DRC9, LYPD1,
ADRM1, GRWD1, PTDSS1, IL1R2, SETD6, SFPQ, TUBA1A, CSPP1, RRP15, HSPB8, NSDHL, MMP9, ABCB1, DNAJA1, ZNF45, BIRC5, AHSA1, JADE2, SNRNP25, SNX11, DOLK, ESR1, OLFM1, PSMD6, TXNL4B,
SELENOP, HSPA6, RRS1, SLC61A1, ARL6IP5, SPR, CD74, KIF20A, LYN, C3AR1, CEBPZ, LRIG1, IFIT1, LPL, BCAP31, CD36, GAS1, SRSF7, PHTF1, BHLHE41, TMX2, SPINK2, GINS3, DEGS1, TMEM70,
C3, GABRE, MED6, HSPH1, PSMA7, SPARCL1, PGAM1, CXCL14, ZNF200, FASTKD5, NFATC3, SHQ1, HSP90AA1, GTF3C4, DMD, ZBTB1, ADGRE2, CASP3, NR2F2, LPAR6, MEIS1, STAB1, PSMD1, MAGEA3, COL15A1,
CNOT4, NPL, CD163, SLC7A6, HOXC6, CRK, MFSD1, AURKA, MAGEA12, FEN1, HPGD, HLA-DRB1, RUNX3, ZNF124, MRTO4, IDE, ATP6V0D1, PIK3R3, ELOA
